LJP005 BT20 24H-CYT387-3.33
Homo sapiens, Enrichr library LINCS L1000 Chem Pert

Set type: genes differentially expressed after treatment with a drug or compound
Resource: https://clue.io/

Up-regulated or higher (33):
- TSKU (tsukushi, small leucine rich proteoglycan)
- ELP1 (elongator acetyltransferase complex subunit 1)
- GDF15 (growth differentiation factor 15)
- USP18 (ubiquitin specific peptidase 18)
- SERPINB9 (serpin family B member 9)
- AKR1C1 (aldo-keto reductase family 1 member C1)
- LAPTM5 (lysosomal protein transmembrane 5)
- DSP (desmoplakin)
- RPA2 (replication protein A2)
- AKR1C3 (aldo-keto reductase family 1 member C3)
- ALDH3A1 (aldehyde dehydrogenase 3 family member A1)
- ECI2 (enoyl-CoA delta isomerase 2)
- ME1 (malic enzyme 1)
- AKR1B10 (aldo-keto reductase family 1 member B10)
- REEP1 (receptor accessory protein 1)
- ATP1B1 (ATPase Na+/K+ transporting subunit beta 1)
- KRT13 (keratin 13)
- PGD (phosphogluconate dehydrogenase)
- AKR1C2 (aldo-keto reductase family 1 member C2)
- NQO1 (NAD(P)H quinone dehydrogenase 1)
- SERPINB3 (serpin family B member 3)
- DDX3Y (DEAD-box helicase 3 Y-linked)
- RPS4Y1 (ribosomal protein S4 Y-linked 1)
- COG5 (component of oligomeric golgi complex 5)
- SPRY1 (sprouty RTK signaling antagonist 1)
- SLC27A2 (solute carrier family 27 member 2)
- RHOH (ras homolog family member H)
- FAM30A (family with sequence similarity 30 member A)
- CA12 (carbonic anhydrase 12)
- MALL (mal, T cell differentiation protein like)
- GJA1 (gap junction protein alpha 1)
- PRKCD (protein kinase C delta)
- KRT6B (keratin 6B)

Down-regulated or lower (35):
- MAGEA3 (MAGE family member A3)
- MAGEA6 (MAGE family member A6)
- SCG5 (secretogranin V)
- MSLN (mesothelin)
- GATM (glycine amidinotransferase)
- MAGEA1 (MAGE family member A1)
- MBNL2 (muscleblind like splicing regulator 2)
- GGH (gamma-glutamyl hydrolase)
- SERPINA1 (serpin family A member 1)
- ADRB2 (adrenoceptor beta 2)
- PDGFC (platelet derived growth factor C)
- OLFM4 (olfactomedin 4)
- FGFR2 (fibroblast growth factor receptor 2)
- ARL6IP1 (ARL6 interacting reticulophagy regulator 1)
- CDC20 (cell division cycle 20)
- EIF5 (eukaryotic translation initiation factor 5)
- SPOCK1 (SPARC (osteonectin), cwcv and kazal like domains proteoglycan 1)
- IGFBP5 (insulin like growth factor binding protein 5)
- MT1E (metallothionein 1E)
- THBS1 (thrombospondin 1)
- DACT1 (dishevelled binding antagonist of beta catenin 1)
- LDLR (low density lipoprotein receptor)
- VCAN (versican)
- L1CAM (L1 cell adhesion molecule)
- NEAT1 (nuclear paraspeckle assembly transcript 1)
- CAB39 (calcium binding protein 39)
- MUC1 (mucin 1, cell surface associated)
- IL13RA1 (interleukin 13 receptor subunit alpha 1)
- MT1F (metallothionein 1F)
- MAFB (MAF bZIP transcription factor B)
- SCD (stearoyl-CoA desaturase)
- ROBO1 (roundabout guidance receptor 1)
- KRT19 (keratin 19)
- GLIPR1 (GLI pathogenesis related 1)
- BIRC3 (baculoviral IAP repeat containing 3)
